CRCGN015_MCF10A.WT.HP_24H:H02
Homo sapiens, Harmonizome dataset Carcinogenome Chemical Perturbation Carcinogenicity Signatures

3,3'-dimethoxybenzidine.2hcl 33.82 um perturbation at 24 h in MCF10A.WT.HP (Carcinogenome)

Set type: small molecule perturbation
Association: gene-small molecule perturbation associations by differential expression of gene following small molecule perturbation
Measurement: gene expression by L1000 assay

Increased expression (16):
MAMLD1, ABCC5, E2F2, INPP4B, COMP, PDIA5, LSR, FCHO1, HOXA5, SYNGAP1, PRDX4, AGR2, KRT81, PLEKHJ1, PHKA1, COQ8A

Decreased expression (18):
TM9SF3 NGRN MAPK13 PIK3C2B OXA1L DNAJA3 LOC122526780 MCM3 BPHL BCL2L2 ST20-MTHFS DKK3 ADM CYP2J2 MAGI1 IFRD2 POF1B TRIM5
